trimethadione-2486
Homo sapiens, Harmonizome dataset CMAP Signatures of Differentially Expressed Genes for Small Molecules

Set type: small molecule perturbation
Association: gene-small molecule associations by differential expression of gene following small molecule perturbation
Measurement: gene expression by microarray

Increased expression (99):
- ADCY9 (adenylate cyclase 9)
- ADRA2C (adrenoceptor alpha 2C)
- ADRB3 (adrenoceptor beta 3)
- AMH (anti-Mullerian hormone)
- ANGPTL2 (angiopoietin like 2)
- ASMT (acetylserotonin O-methyltransferase)
- ATP2A1 (ATPase sarcoplasmic/endoplasmic reticulum Ca2+ transporting 1)
- BIN1 (bridging integrator 1)
- BLZF1 (basic leucine zipper nuclear factor 1)
- BMP2 (bone morphogenetic protein 2)
- BTRC (beta-transducin repeat containing E3 ubiquitin protein ligase)
- CACFD1 (calcium channel flower domain containing 1)
- CACNB1 (calcium voltage-gated channel auxiliary subunit beta 1)
- CAMK1D (calcium/calmodulin dependent protein kinase ID)
- CDK14 (cyclin dependent kinase 14)
- CEP41 (centrosomal protein 41)
- CFAP410 (cilia and flagella associated protein 410)
- CHRNE (cholinergic receptor nicotinic epsilon subunit)
- CLCN1 (chloride voltage-gated channel 1)
- CNOT2 (CCR4-NOT transcription complex subunit 2)
- CNPY4 (canopy FGF signaling regulator 4)
- COL6A1 (collagen type VI alpha 1 chain)
- COL9A3 (collagen type IX alpha 3 chain)
- COQ8B (coenzyme Q8B)
- CRAT (carnitine O-acetyltransferase)
- CSPG4 (chondroitin sulfate proteoglycan 4)
- CYP2C9 (cytochrome P450 family 2 subfamily C member 9)
- DBH (dopamine beta-hydroxylase)
- DCTN2 (dynactin subunit 2)
- DMC1 (DNA meiotic recombinase 1)
- DNAI7 (dynein axonemal intermediate chain 7)
- ENPP1 (ectonucleotide pyrophosphatase/phosphodiesterase 1)
- FBXW10B (F-box and WD repeat domain containing 10B)
- FOLR2 (folate receptor beta)
- GABRB2 (gamma-aminobutyric acid type A receptor subunit beta2)
- GLB1L (galactosidase beta 1 like)
- GNA11 (G protein subunit alpha 11)
- GOLGA2P5 (GOLGA2 pseudogene 5)
- GP5 (glycoprotein V platelet)
- GPM6A (glycoprotein M6A)
- HAP1 (huntingtin associated protein 1)
- HOXA4 (homeobox A4)
- IGLV1-44 (immunoglobulin lambda variable 1-44)
- INTS3 (integrator complex subunit 3)
- IRF4 (interferon regulatory factor 4)
- KCNJ5 (potassium inwardly rectifying channel subfamily J member 5)
- KIFC3 (kinesin family member C3)
- KRT9 (keratin 9)
- LAD1 (ladinin 1)
- LILRB3 (leukocyte immunoglobulin like receptor B3)
- LINC03124 (long independently transcribed non-coding RNA 3124)
- LPAR3 (lysophosphatidic acid receptor 3)
- LRRC31 (leucine rich repeat containing 31)
- LRRC41 (leucine rich repeat containing 41)
- MAGEA5P (MAGE family member A5, pseudogene)
- MAP4 (microtubule associated protein 4)
- MBNL3 (muscleblind like splicing regulator 3)
- MPDZ (multiple PDZ domain crumbs cell polarity complex component)
- MTAP (methylthioadenosine phosphorylase)
- NECTIN1 (nectin cell adhesion molecule 1)
- NFKBIB (NFKB inhibitor beta)
- NR2C1 (nuclear receptor subfamily 2 group C member 1)
- NUDT7 (nudix hydrolase 7)
- NUP88 (nucleoporin 88)
- PARP12 (poly(ADP-ribose) polymerase family member 12)
- PCDH17 (protocadherin 17)
- PEG10 (paternally expressed 10)
- PIGR (polymeric immunoglobulin receptor)
- PMCHL1 (pro-melanin concentrating hormone like 1 (pseudogene))
- PODNL1 (podocan like 1)
- PRSS8 (serine protease 8)
- PTPRN2 (protein tyrosine phosphatase receptor type N2)
- RAB11B (RAB11B, member RAS oncogene family)
- RASAL1 (RAS protein activator like 1)
- RELN (reelin)
- RIMS1 (regulating synaptic membrane exocytosis 1)
- RPL7 (ribosomal protein L7)
- RYR1 (ryanodine receptor 1)
- SFN (stratifin)
- SIGLEC8 (sialic acid binding Ig like lectin 8)
- SLC12A4 (solute carrier family 12 member 4)
- SLC22A5 (solute carrier family 22 member 5)
- SNAPC2 (small nuclear RNA activating complex polypeptide 2)
- SPATA6 (spermatogenesis associated 6)
- SPTLC2 (serine palmitoyltransferase long chain base subunit 2)
- SRRM2 (serine/arginine repetitive matrix 2)
- ST3GAL4 (ST3 beta-galactoside alpha-2,3-sialyltransferase 4)
- STMN4 (stathmin 4)
- SULT2A1 (sulfotransferase family 2A member 1)
- SYT12 (synaptotagmin 12)
- TCP11L1 (t-complex 11 like 1)
- TEAD3 (TEA domain transcription factor 3)
- TGFB1I1 (transforming growth factor beta 1 induced transcript 1)
- THTPA (thiamine triphosphatase)
- TMSB4Y (thymosin beta 4 Y-linked)
- TTC12 (tetratricopeptide repeat domain 12)
- WNT16 (Wnt family member 16)
- ZER1 (zyg-11 related cell cycle regulator)
- ZMIZ2 (zinc finger MIZ-type containing 2)

Decreased expression (99):
AIPL1, ALPK1, ALS2CL, AMDHD2, APOBEC3C, ART1, BICRA, BRAF, BTBD18, CAPN5, CDCP1, CHRNA9, CHRNB1, CORT, DCAF17, DGCR11, DNAJB2, DPEP2, DZANK1, FBP1, FGGY, FOXN2, GABRA2, GAREM1, GATA6,
GNB1L, GNL3LP1, GSDMD, GSTCD, H1-4, H3C2, H4C5, HAMP, HERC3, HINFP, HP, HROB, ICAM5, IMPDH1, IQSEC2, LIN7B, LMTK1, LRFN4, LRP2, MAK, ME3, MMP9, MRAS, MREG, MRM1,
MTNAP1, MUL1, NCS1, NECAB2, NLK, OVGP1, P2RY6, PAQR4, PDLIM2, PDPR, PEX26, PHACTR1, PHC1, PITPNM1, PITX2, PLCD1, PMFBP1, PSKH1, PYGB, RAPGEFL1, RNF19A, RRS1, SETD1A, SHPK, SLC66A1,
SLC7A7, SMPDL3A, SOX12, TAOK1, TDP1, THBS4, TICAM1, TINF2, TMA16, TNFSF4, TRABD, TRIM45, TRPS1, TSPYL2, UCN, USP19, USP6NL, VEGFB, VNN2, XAB2, ZBTB22, ZKSCAN3, ZNF37BP, ZNF428
